Experiment: PHF20 SHRNA H1792 HUMAN GSE82115 RNASEQ DOWN
Species: Homo sapiens
Database: ChEA3 benchmark signatures
Content: genes that go down after a single transcription factor is knocked out, knocked down or overexpressed (GEO study)

Genes (492):
BTN3A3, SUPT16H, DLST, PFKP, HIPK2, SF3B1, RCC2, ALDOA, AMIGO2, RPS10, HNRNPC, CCT5, LPCAT1, CPT1A, MDH1, IMPDH2, DLD, KRT7, CD109, ACTN4, AKR1C1, INTS13, YWHAQ, MARS1, ENO1,
G6PD, HSP90AA1, HNRNPAB, GSR, RALY, FURIN, RPS11, AP2M1, PAFAH1B2, ENAH, EIF4G2, RPL36, CAV1, CYB5R3, SRRM2, TAGLN2, ANXA2, DPYSL3, UQCRC1, CLUH, ACAA2, MEST, YBX1, CSDE1, RCC1,
DHX33, SLC25A3, MACF1, PTCD3, DYNC1H1, SLC4A2, RACK1, HSPA9, DSG2, SLC22A5, ITPR3, NUS1, FUS, MYO10, STARD7, RPL4, MAP4, SEPTIN9, FBL, GRB2, CRTAP, PSMD1, YWHAG, EIF5A, NAP1L1,
COLGALT1, TMED2, ANXA1, PARP1, ALDH1A3, YWHAZ, SND1, PHB1, RPS7, MTRNR2L12, RPL19, ATP5F1B, EIF4H, MICAL2, EIF4A1, NDUFV1, PLS3, HSP90AB1, ATP5MC2, ESM1, OS9, SLC6A6, EGFR, SH3GL1, LTBP2,
MAP1B, ALCAM, UBA1, NME2, SSRP1, HNRNPM, BSG, PPM1G, DST, RPL15, EEF1G, PDHA1, NRP1, SRSF1, ID1, KLHL21, AHCY, NONO, UBB, ITGA2, PGD, KRT18, ITGA3, NES, MYO1E,
SPEN, RBBP4, ASNS, PSMC4, MKI67, RPL7A, TPM3, PRPF8, MYBL2, UQCRFS1, PYGL, TOP2A, ATP1A1, AHCYL1, AKR1B1, NOC2L, MT-CO1, PDIA6, SRXN1, HNRNPK, HNRNPA2B1, EIF4G1, BAZ1B, POLR1G, PTBP1,
AKT1, CBX5, NFS1, SDHA, PLP2, CCAR2, ZFP91, TOP1, TIMP2, SNRPB, RPS2, SMPD4, CFL1, EPHB2, IRAK1, RPL10A, TMEM43, VCP, COX7B, RPL41, DSTN, TPM4, PPIP5K2, NUCLEOLIN, ABR,
RBMX, API5, PRDX1, TOMM40, FSCN1, CCT7, QSOX1, EPRS1, PTP4A2, SLC25A21, S100A10, EIF3C, RNASE1, LTBP3, PMEPA1, VIM, TGFB1, DDX5, CNDP2, TUBA1B, AKAP12, ELOVL1, SMAD3, HMGN2, CLIC1,
TUBB2A, POLR1A, SRPRA, MLEC, DNAJC10, TXNDC5, ILF2, WDR1, MMP2, COPS6, BAG6, TUBB4B, CCT3, PSMD2, GAPDH, YWHAE, SERPINE1, DNPEP, HDGF, USP14, SRSF3, ARHGDIA, ITGA6, PDIA3, DDOST,
HMGB1, XRCC6, EIF3K, PHF20, RPL35A, MDH2, G3BP1, FTH1, EIF3I, CDK4, TTYH3, CCT8, POM121C, IPO4, PIR, TASOR2, HNRNPUL1, ADD3, TPM1, RPS6, MATR3, FLNB, PRPF31, SAMD4B, ANPEP,
PHB2, MRPS35, ATP5PB, SLC25A39, PITPNM1, MYH9, KRR1, RBBP7, ZDHHC5, SLC25A5, HNRNPR, SERBP1, RPLP0, LRFN4, MET, LIMK1, PSMD8, LRP10, SRPX, HGS, MCM4, TUBA4A, USP32, RPL31, PFN1,
SNRNP200, LIPG, PEBP1, TALDO1, BIRC5, ACTG1, TYMS, PA2G4, SFPQ, DCTN2, RPS3A, FLNC, PAICS, FLNA, USP22, STRA6, COX4I1, LMNB2, MT-CO3, CAP1, KMT2D, PTMA, LGALS1, CD151, RNASE3,
MCM5, PEPD, MFN2, PCNA, HNRNPU, RPL5, IARS1, CALM3, ANXA7, CDC20, COL1A2, FTL, ANKRD11, UGDH, SEC61A1, GANAB, EEF1A1, TMSB10, LMNA, MTRNR2L8, BCL2L1, FGFRL1, P4HB, EZR, RPL3,
RPN2, MCMBP, ADAM15, YWHAB, SYNCRIP, ACTB, FERMT3, BLTP2, RPS3, NARS1, SMG1, RBM3, MTPN, UTP20, RPL37, COX6A1, EWSR1, COCH, SRPK1, TXN, MYBBP1A, MSN, SRSF2, EFHD2, AKR1B10,
B4GALNT1, CS, ARPP19, MPRIP, PGRMC1, SLC7A5, MT-CYB, CARM1, EIF4B, HUWE1, HSP90B1, CNBP, NQO1, PSMA6, HSPA8, PPIA, EEF2, NCAPD2, TGOLN2, C1QBP, RPL6, FOSL1, DAG1, PRKDC, PRMT1,
PKM, PABPC4, SUCLG1, UQCRC2, NCOR2, IMMT, PDIA4, TRIM28, PLEC, ECE1, TTLL12, ILF3, KARS1, AXL, HACD3, PSMA5, GNG12, EIF2S3, REEP5, HNRNPD, CAPNS1, PCDHB16, NIBAN2, RAD21, FAU,
RPL12, WBP11, S100A6, NUP205, GART, PTGES3, RPL14, CANX, UBR4, RSL24D1, ATP5F1A, IQGAP1, SLC7A11, EMP1, RPL8, PRRC2A, TXNRD1, POMZP3, SQSTM1, MLXIP, USP5, RPL17, PTPRA, GCN1, NOTCH2,
GCLM, NACC1, TRRAP, GSTP1, RPS4X, APEX1, INTS1, NUCKS1, RPS18, MYL12B, TMPO, HMGA1, CDH2, HNRNPA1, PLOD1, KRT8, PRDX3, GCLC, GPC1, SEPTIN6, RPL30, LARP1, ATF4, PITRM1, MID1,
PYGB, CCT4, SURF4, MYC, SF3B2, SCGB1D1, DNAAF5, TUFM, RPS5, HSPD1, XBP1P1, SYNJ2, MTRNR2L1, RPS15, PPP1CA, MGST1, RUVBL2, MT-CO2, CAPN2, ERGIC3, SMARCC1, SLC3A2, PSMB6, RPSA, AHNAK,
NUP210, TES, LRRC59, DHX9, AP2B1, EIF3B, GLUD1, CD81, ITGB5, PRMT5, UBC, NPM1, LAMB1, TRIP6, MYOF, CALR, MTDH
